Perturbed factor: Dmrt1 (DataSet_11_027)
Species: Mus musculus
Database: KnockTF
Method: differential expression after knockdown or knockout of a transcription factor or cofactor; direction is not given

Most changed genes, in the source's order (200):
Slco1a5 Gja6 Frzb Vsig1 Enpp2 Nxf3 Dsp Cdo1 Tspan17 Sh3gl2 Otop2 Stra6 Ptchd1 Plac1 Rarres1 Ocln Fam236e Cst9 Mcf2 Atp13a4 Acsl6 Coxfa4l3 Fam236c Dmrta1 B4galnt1
Gpr55 Wnk3 H2-Eb1 Myo5b S100a8 Acss1 Adh4 Adamts16 Elovl2 Shc4 Pipox Ifitm7 Asb12 Pip5k1a Ptprz1 Cd3e Ear1 Mybpc3 Etd Zfp711 Drp2 Mageb18 Wif1 Vdr Tbx22
Defb36 Plxnc1 Mdfic Tbc1d4 Ahcy Hspb8 Fhod3 Cd74 Phex Plekhg1 Rgn Jakmip1 Dsg2 4930486L24Rik Rab20 Mmp23 Paqr8 Kcnk13 Adcyap1r1 H2-Q8 Klk1b22 Scara3 Adam18 Prss12 Slc25a21
Prdx2 Dsc2 Trpm3 Wfdc8 Jakmip2 Serpina1f Il17re Basp1 Irx3 Lpl Lctl Slc38a3 Il1rn Rragb Gabrb3 Slc9a3 Nfatc2ip 4933409K07Rik Slc1a6 Pax9 Rprm Nr2f1 Crisp1 Tesc Slc44a3
Kctd14 Cldn11 Insm1 Folh1 Trpc3 Slc30a10 Eppk1 Zfp459 Slc35f1 Slc2a12 Rgs17 Qpct Kcnt1 Zic3 Fbln2 Tulp2 Col9a3 Gabrd Ear12 Sncb Gata1 Tecta Gsta3 Pde4b Cish
Drd4 Pcsk6 Tmem117 Slc38a1 Tubb2b Gja1 Aqp5 Kcna3 Rtp4 Fmo4 Il10ra Cbln4 Slc15a2 Dcx Atp13a5 U90926 Sema3d Popdc3 Cttnbp2 Abca6 Cidea Cbln2 Spsb4 Plxnb3 Ptpre
Frem3 Fetub Ky Dcbld1 Smpx Phactr2 Rsl1 Tspan15 Fstl4 Zcchc18 Sfi1 Lhx2 Plxnb1 Zfp456 Samd12 Magea3 Slc41a2 Epha1 Nr0b1 Defb19 Eya1 Parp9 Gna14 Smpdl3a Naalad2
Txk Sp6 Fgf13 Gm2a Kcnip1 Miox Arhgef4 Hs3st1 Corin Rassf4 Epha2 Scd1 B4galt6 Reep1 P2rx7 4933407L21Rik Rps6ka2 Ccnjl Mid1ip1 Fabp3 Ssty2 Fabp7 H2-Ab1 Kcnh1 Foxq1
